Valdecoxib_HS-578T
Homo sapiens, Harmonizome dataset Tahoe Therapeutics Tahoe 100M Perturbation Atlas

Valdecoxib perturbation in HS-578T cell line (Tahoe Therapeutics)

Set type: drug perturbation
Association: gene-drug perturbation associations by differential expression of gene following drug perturbation
Measurement: gene expression by RNA-seq

Increased expression (100):
- CXCL8 (C-X-C motif chemokine ligand 8)
- IGFBP3 (insulin like growth factor binding protein 3)
- PABPC1 (poly(A) binding protein cytoplasmic 1)
- ERRFI1 (ERBB receptor feedback inhibitor 1)
- TOP2A (DNA topoisomerase II alpha)
- HSP90B1 (heat shock protein 90 beta family member 1)
- HSPA5 (heat shock protein family A (Hsp70) member 5)
- STC1 (stanniocalcin 1)
- HSP90AB1 (heat shock protein 90 alpha family class B member 1)
- LOX (lysyl oxidase)
- PJA2 (praja ring finger ubiquitin ligase 2)
- TFPI (tissue factor pathway inhibitor)
- CALU (calumenin)
- CALM1 (calmodulin 1)
- ARRDC3 (arrestin domain containing 3)
- YWHAZ (tyrosine 3-monooxygenase/tryptophan 5-monooxygenase activation protein zeta)
- NAV2 (neuron navigator 2)
- BZW1 (basic leucine zipper and W2 domains 1)
- CLIC4 (CLIC family member 4)
- PTMA (prothymosin alpha)
- CKAP5 (cytoskeleton associated protein 5)
- TPM4 (tropomyosin 4)
- CADM1 (cell adhesion molecule 1)
- CANX (calnexin)
- TM4SF1 (transmembrane 4 L six family member 1)
- ANKIB1 (ankyrin repeat and IBR domain containing 1)
- RAD21 (RAD21 cohesin complex component)
- LAMC1 (laminin subunit gamma 1)
- ARL6IP1 (ARL6 interacting reticulophagy regulator 1)
- UBR5 (ubiquitin protein ligase E3 component n-recognin 5)
- ANTXR2 (ANTXR cell adhesion molecule 2)
- FBN1 (fibrillin 1)
- KMT2E (lysine methyltransferase 2E (inactive))
- SPAG9 (sperm associated antigen 9)
- ADAM17 (ADAM metallopeptidase domain 17)
- PDIA3 (protein disulfide isomerase family A member 3)
- RBPJ (recombination signal binding protein for immunoglobulin kappa J region)
- APP (amyloid beta precursor protein)
- DLG1 (discs large MAGUK scaffold protein 1)
- ARHGAP29 (Rho GTPase activating protein 29)
- NPM1 (nucleophosmin 1)
- CDC27 (cell division cycle 27)
- TPX2 (TPX2 microtubule nucleation factor)
- YWHAE (tyrosine 3-monooxygenase/tryptophan 5-monooxygenase activation protein epsilon)
- RAB6A (RAB6A, member RAS oncogene family)
- TPR (translocated promoter region, nuclear basket protein)
- HP1BP3 (heterochromatin protein 1 binding protein 3)
- RERE (arginine-glutamic acid dipeptide repeats)
- PPP1R15A (protein phosphatase 1 regulatory subunit 15A)
- NIPBL (NIPBL cohesin loading factor)
- HMGB2 (high mobility group box 2)
- NKTR (natural killer cell triggering receptor)
- ZNF292 (zinc finger protein 292)
- CSDE1 (cold shock domain containing E1)
- ANXA5 (annexin A5)
- ELL2 (elongation factor for RNA polymerase II 2)
- CENPF (centromere protein F)
- FAM20C (FAM20C golgi associated secretory pathway kinase)
- SKIC3 (SKI3 subunit of superkiller complex)
- BIRC6 (baculoviral IAP repeat containing 6)
- TTC3 (tetratricopeptide repeat domain 3)
- POSTN (periostin)
- MORF4L2 (mortality factor 4 like 2)
- TMF1 (TATA element modulatory factor 1)
- LDHA (lactate dehydrogenase A)
- SMC4 (structural maintenance of chromosomes 4)
- MBOAT2 (membrane bound glycerophospholipid O-acyltransferase 2)
- CEP350 (centrosomal protein 350)
- AP3B1 (adaptor related protein complex 3 subunit beta 1)
- DDIT4 (DNA damage inducible transcript 4)
- TM9SF3 (transmembrane 9 superfamily member 3)
- APOLD1 (apolipoprotein L domain containing 1)
- RIPK2 (receptor interacting serine/threonine kinase 2)
- SQLE (squalene epoxidase)
- SRP54 (signal recognition particle 54)
- ARF4 (ARF GTPase 4)
- GNAI3 (G protein subunit alpha i3)
- PDIA6 (protein disulfide isomerase family A member 6)
- SLC5A3 (solute carrier family 5 member 3)
- SF3B1 (splicing factor 3b subunit 1)
- HNRNPR (heterogeneous nuclear ribonucleoprotein R)
- CENPE (centromere protein E)
- STAT1 (signal transducer and activator of transcription 1)
- QKI (QKI, KH domain containing RNA binding)
- SUCO (SUN domain containing ossification factor)
- PDE8A (phosphodiesterase 8A)
- INSIG2 (insulin induced gene 2)
- DSPP (dentin sialophosphoprotein)
- ZFAND3 (zinc finger AN1-type containing 3)
- SPTBN1 (spectrin beta, non-erythrocytic 1)
- MINDY2 (MINDY lysine 48 deubiquitinase 2)
- LMAN1 (lectin, mannose binding 1)
- HDLBP (high density lipoprotein binding protein)
- ANLN (anillin, actin binding protein)
- GJA1 (gap junction protein alpha 1)
- DYNC1H1 (dynein cytoplasmic 1 heavy chain 1)
- TRIO (trio Rho guanine nucleotide exchange factor)
- FRYL (FRY like transcription coactivator)
- BNIP3L (BCL2 interacting protein 3 like)
- UBA6 (ubiquitin like modifier activating enzyme 6)

Decreased expression (100):
FN1, COL1A1, TGFBI, GAPDH, NDRG1, NKAIN3, TMSB10, PSD3, DPYD, CALD1, COL5A1, VIM, CDH13, TRPS1, CD44, GLIS3, COL1A2, ACTG1, CNTN5, COL6A3, MT2A, EXT1, RPS8, SERPINE1, SPARC,
DCBLD2, PTK2, COL6A2, OSMR, EGFR, PDE10A, SERPINE2, IMMP2L, NAV1, RUNX1, S100A9, NALF1, COL6A1, FOXP1, MAML2, RPL23, RPL35A, ASPH, SPOCK1, TPM1, PLEC, CTSB, RPL26, RBMS3, EGR1,
ZFPM2, WWTR1, RPS2, MAGI2, COL7A1, NEK10, RPL28, PDE4D, CD59, RPS25, RPL11, TPT1, PTPRM, SVIL, PLOD2, ADAM12, JAG1, IL6ST, HMCN1, RPL7, RPL5, IGFBP7, SLC24A3, NREP, NRP1,
RPS6, EHD2, LTBP1, PFN1, ST3GAL1, RPS20, VEGFC, ABI3BP, RPS21, PAPPA, KCNMA1, GFPT2, TENM3, PDE3A, ITGA11, UBE2E2, NAV3, TTC28, RPL36, CUX1, BRIP1, HIPK2, F3, CPQ, ITGA3
